Thap1 (DataSet_11_164)
Mus musculus, KnockTF

Method: differential expression after knockdown or knockout of a transcription factor or cofactor; direction is not given

Most changed genes, in the source's order (500):
Pcp2, Nrgn, Sst, Cpne6, Rprml, En2, Cbln1, Crym, Enc1, Rgs4, Zic1, Stx1a, Hpcal4, Ngef, Cckbr, Rgs9, Arhgdig, Bcl11b, Atp2a3, Crhbp, Mef2c, Gdf10, Arc, Cx3cl1, Myl4,
Calb2, Pdyn, Nptx2, Pld3, Cpne4, Syt5, Gpr83, Tac1, Pde1b, Kcnf1, Icam5, Egr1, Pde1a, Chst1, Kcnj4, Tnnc1, Npy, Rasgrp1, Cck, Pnma2, Rps6ka1, Gng7, Camk2a, Dkk3, Il16,
Nsg2, Hpca, Cacng3, Vgf, Pvalb, Chn2, Lin7b, Ly6h, Lpl, Fibcd1, Icmt, Lmo4, Tbr1, Syne1, Grid2, Inpp5a, Ldb2, Lhx1, Fezf2, Acsl5, Lmo3, Col18a1, Kcnv1, Mmd, Pou3f1,
Stk17b, Crtac1, Uchl1, Smim48, Mas1, Ank1, Timp2, St6galnac5, Mmp17, Ppm1e, Trpc3, Kcnh3, Rin1, Foxg1, Wnt7a, Mmp24, Cuedc2, Cbln4, Dlx1, Igfbp4, Ncan, Meis1, Psd2, Bcl11a, Fscn1,
Crip2, Pde2a, Cyp46a1, Irx3, Zfp521, Vip, Cnih3, Zic4, Pcsk2, Ptk2b, Ddit4l, Itpr1, Timp4, Zfp365, Prkar1b, Smarcd2, Sipa1l1, Lrfn2, Amn, Dgat2, Khdrbs3, Loricrin, Kcng4, Ccnd2, Mrgprf,
Nrarp, Tiam2, Chd5, Eps8l2, Stmn4, Plk2, Kcnb1, Cspg5, 6430571L13Rik, Junb, Ech1, Gng13, Camk2n1, Actn2, Crtam, Metrn, Cdh13, Dlgap2, Ociad2, Slc6a7, Resp18, Rpp25, Sh3bgrl3, Dgkb, Syt1,
Fhl2, Gng4, Arpp19, Btg1, Cacna1h, Pak3, Arf3, Prickle1, AI593442, Slc7a4, Sgpp2, Gabra6, Mybpc3, Unc13c, Cerk, Egr4, Il20rb, Gas7, Otx2, Hdc, Foxp1, Fgf13, B3gnt5, Megf10, Fxyd6,
Smpd3, Ak5, Olfm2, Sgtb, Myt1, Extl1, Plekhg5, Cort, Ypel1, D130043K22Rik, Zic2, Hpcal1, Rora, Als2, Prkcd, Basp1, Lrig1, Snca, Rhof, Ncald, Clic6, Stmn1, Lrrtm1, Zcchc12, Elavl2,
Cyb561, Steap2, Rnf182, Cacna2d1, Matk, Syt9, Cacna1g, H2-T13, Ldoc1, Fgf7, Adcy2, Sparc, Abhd14b, Shf, C1qb, Cox6a2, Plch2, Zfpm2, Slitrk5, Snrk, Prkcb, H2-DMa, Lingo2, Prf1, Slc22a4,
Etv1, Dusp11, Slc38a2, Mreg, Cdk5r1, Triobp, Grp, H3f3b, Btbd3, Syngr3, Hk2, Reln, Tpbg, Slc17a7, Rangap1, Snx10, Ca4, Slc6a9, Tnfrsf12a, Zxda, Aplp1, Fzd7, Adamts18, Tia1, Cacna1a,
Pgam2, Cdo1, Zfp219, Fbxo34, Mgll, Scara3, Hspa2, Slco4a1, Pdzrn3, Npy1r, Rhbdl2, Ppp1r1a, Ncdn, Rab3b, Homer1, Pik3r3, Cbr3, Pnck, Extl2, Actr3b, Cxcl14, Ap1s1, Ier5l, S100a8, Ccdc3,
Syn1, Dcun1d4, Klf5, Slc35f4, Crybb1, Snph, Gabarapl1, Hrh3, Neurod1, Qtman, Rgs12, Sp5, Negr1, Ppargc1b, Slc1a1, Tspyl3, Rab15, Mras, Cx3cr1, Ppp3r1, B3gat1, Whrn, Adcy1, Agt, Rps15a,
Dusp6, Grm1, Rps2, Mcc, Hsd3b7, Stard8, Pcdh17, Otx1, Pgm2l1, Gstm5, Kctd12, Ensa, Olfml2b, Ptprr, Slc1a6, Rgs17, Dusp14, Psmb10, Chka, Bcar1, Laptm5, Itpka, Mapk1, Cdc7, Ddo,
Alcam, Egr2, Rapgef5, Gcnt2, Pcdh10, Inpp4b, Olfm1, Ephb6, Gap43, Bmp1, Cdc42ep4, Sprn, Vim, Trh, Cenpa, Ntsr2, Mpp2, Dbpht2, Igfbp6, Rhob, Thy1, Satb1, Gfra4, Aard, Slc29a4,
Dbn1, Kirrel3, Cacnb3, Usp3, Erdr1x, Itga3, Slit2, Cst3, Drp2, Slc25a14, Rasal1, Celsr3, Gpc5, Astn1, Cdk5rap2, Ptpn5, Nlk, Tubg2, Inpp5e, Dner, Hexb, Rasgef1c, Kif5a, Esrrb, Plxdc1,
Eps8, Ppm1d, Cox7a1, Sla, Asgr1, Fbxo31, Myrip, Slc41a3, Drd2, Wasf1, Gnaz, Wfs1, Tle4, Abr, Ppp1r9a, Dusp7, Tuba8, Sostdc1, Strn4, Rerg, Nrp, Mtpn, Slc1a2, Cdr2, Fndc5,
Sema4g, Rgl2, Plxna2, Pard6g, Cabp2, Ramp1, Gprc5b, Rims3, Cadps2, Chrm3, Actn1, Prr7, Neto1, Klhl17, Wnt7b, Glra2, Ltbp3, Psmb5, Dynll1, Palm, Hr, Trim39, Lhx5, Rasl11b, Fxyd7,
Neu2, Grid2ip, Bok, Snn, Gpr37l1, Pacrg, Ednrb, Tmem50a, Hes5, Ppp2r5c, Pdgfb, Kcnj12, Stxbp2, Lhfp, Tuft1, Unc5b, Mpp3, Prkg2, Cln5, Wsb1, Ttc17, Gnb2, Kcnk3, Ppp1r1c, Bcan,
Srm, Chchd6, Akap12, Rdh5, Rab6b, Ppp1r9b, Prps1, Hapln4, Pgam5, Taf15, Scn3b, Cmas, Aqp4, Sult4a1, Nell2, Tmsb10, Pcsk1n, Cntnap2, Kl, Gria4, Wnt4, Apeh, Smarcd3, Kctd4, Slc26a4,
Echdc2, Kcnab2, Dact2, Ptprn, Rxrg, Faah, Dtnb, Impact, Rtn3, Dtnbp1, Cobl, Nr2f1, Gcnt1, Slc13a4, Atp2b1, Plcl2, Gmpr, Cryl1, Coro1a, Isl1, Eml5, Scg2, Fjx1, Plvap, Nsg1
